Organism: Homo sapiens
Source: Harmonizome dataset LINCS L1000 CMAP Chemical Perturbation Consensus Signatures
Set type: small molecule perturbation
Association: gene-small molecule associations by differential expression of gene following small molecule perturbation
Measurement: gene expression by L1000 assay

Increased expression (317):
DUSP22, CAMKMT, SNX10, APBB2, WASHC4, TRAPPC12, RBKS, FCER1A, CCDC181, BRCA1, STAT1, UBA2, ERCC8, NR2E1, FXYD2, TPI1, CSNK1A1, TNFSF4, NDUFC1, MAPKAPK5, HS2ST1, RNF128, PRKN, FOSB, RSPH14,
SHOX2, EXOC2, PIGB, KLF12, TADA3, ACSBG2, CUL9, VCAM1, SSTR2, GK3, SATB2, TSPAN12, NAGA, SOCS7, HOXC10, MKS1, CC2D2B, ZKSCAN3, TBC1D5, CD83, LGR5, ITPKA, SLC34A1, KCNJ4, NQO2,
AGPAT1, EIPR1, GRAMD4, PRMT2, NUDT3, APOLD1, CETN1, FNDC11, TNFAIP8, CNR1, TCP11, UROD, HTR1D, PNMA2, NPRL2, RABL3, IBTK, TESPA1, CHN1, DYNLT3, CHEK1, FOXJ3, ADAM23, EDNRB, OARD1,
BMP7, DDX11, ZCWPW1, CD207, H1-10, TOR1AIP1, PPA2, NME7, SAMHD1, HTATIP2, GALK2, MEA1, SLC37A4, FNDC8, GALK1, NCF4, GLI2, ARSL, PPP1R15A, MAP2K5, SLITRK2, SIRT5, ZNF274, LY6G5C, SLC38A10,
SLC17A3, CD1A, SLC6A12, BATF3, ABI3BP, LDHC, SMYD3, NELFE, SLC10A2, TMEM158, AASS, HSPA1L, BCAS3, RGSL1, RASAL1, RBM34, AP1AR, PDSS2, BMP10, GPR135, TOR1A, SREK1IP1, TTLL1, EPHX3, DMD,
RPL37A, ODF1, DUSP14, PHACTR1, SCFD1, ASCL1, SLC68A1, LTBP1, IRF2BP1, BABAM2, CA14, FOXG1, RNGTT, NFX1, VPS33A, CCDC28B, LSM4, SUPT3H, FAM114A2, ARPC2, THAP11, ACSS3, SCLY, OTC, TPTE,
SLC3A1, CHST11, GSTA3, PCYT2, PRKAR2B, BCL7B, RPA2, YWHAB, SLC25A21, ADAMTS7, FIBP, LRRC8B, SUV39H2, SNRNP27, ARSB, PRKAR2A, FAM184A, CMTR1, DDX25, TSFM, LXN, SNTB1, CYP27B1, PRKD3, SLC7A9,
DNMT3A, GCDH, MRPS10, ABCB9, PRKAA2, ADGRB3, CCR6, RAB3IL1, SUMO3, CSNK2B, FAM20B, UNC93A, LZTS1, WNT3, NFRKB, GPR18, FAM149A, USP24, IKBKE, RAB31, ANKRD13C-DT, BEAN1, STK16, CCHCR1, PTPRG,
FMO3, SMPD2, TPK1, CAVIN3, PEPD, DNAI1, ZNF280A, PFN1, RHAG, ZBTB22, EEF1AKMT3, CD2AP, KHK, ZNF667, ENTREP2, FABP6, SKAP2, CCDC33, EXTL2, IGF2BP1, SYNGR3, ARHGAP45, CLEC1A, HTR3A, TERT,
PYY, ITFG1, ACE2, EEF1A1, SMARCD2, ABCC2, PRPSAP2, SYN3, TNFAIP6, EREG, TCP11L1, UGGT1, KCNS1, MFSD1, UGT2A3, DLGAP2, PTMA, TOMM20, IL1RAPL2, MBD5, GABRA2, SERPINF1, FMO2, PFKL, SERPINB10,
NHEJ1, PATZ1, RPL23A, OR1A1, ABCA7, GATD3, GPM6A, HNRNPA0, HAS2, RNPEP, FGFR3, DARS1, SPATA6, CAMKV, PEX2, FTO, MTTP, UBA5, ST14, KYNU, CRISP2, CSPG4, LHX2, NEK2, TFDP2,
ATP6V0A2, F8, ACADM, SLC17A1, FGF18, FGL2, NAGPA, PMEL, DNAI2, LAT2, SUV39H1, CD40, STXBP2, MMP28, DAXX, SMR3B, KCNV1, SAYSD1, HNRNPD, SLC12A8, METTL1, NOS2, SLCO4C1, ATG7, PPP2R3C,
GGPS1, NOTCH3, CCKBR, GDPD2, SLC30A10, KIF21B, SLC6A13, TARBP1, GDF9, TCTN2, CAMK2A, CNTLN, MYH15, TRMT44, SEC63, CREB3L1, OCA2

Decreased expression (295):
PPP1R13B, ALDH7A1, MT2A, NOS3, PLEKHM1, CDCA4, SIGLEC15, P4HTM, ESRP1, MIA2, MEOX1, TBP, ZNF3, GPR45, PTPN3, MAB21L1, ZNF354A, TRIM32, TBC1D2, GTF2H2B, ZNF562, IKZF1, EMILIN2, ZNF14, NDST2,
PSG7, BCAS1, WHRN, MAP4K3, MAP4K5, SRCAP, ENTREP1, ABCA5, C1orf56, DICER1, BACE2, SLC44A1, ZNF350, MEGF9, KLK10, ANGPTL2, CLK4, LOC202181, APEX2, TAF1D, SLC31A2, CTTN, LMAN1L, PHKG2, XPA,
CPNE1, MYBPC1, SNX1, LOC155060, ACAA1, ZNF767P, MYOD1, TSPAN9, KLK6, MED23, ZFYVE16, ZSCAN9, AGTR2, RALA, CALCRL, MPHOSPH8, C14orf132, DLG5, FGFR1, TFAP2C, NAIP, EXPH5, HOXB1, ARMCX3, MAML3,
NADSYN1, ZNF200, DHRS7, HARS2, HSD17B2, RGS11, KIR2DL4, HAPLN2, BCL9, CORO2A, RBM12B, C5AR2, TNFRSF13B, PMAIP1, CNOT6, MMP24, ITGB6, FOXI1, SYBU, PSG4, ADGRE2, MOBP, KLHL41, RABEP1, LAX1,
UBE2V1, PHF20L1, BRWD1, EHF, DIP2A, PPFIA1, WDFY3, CLIC5, PILRB, ALDOC, FHIP2B, ZDHHC14, NAB1, KLHL25, EBLN2, FIS1, DYNLT1, RAB40B, PAX9, RCOR1, PDS5A, IL16, GPR153, VTCN1, ZNF304,
TCTN3, RNF125, CCN2, CLUL1, PIAS1, NAA16, CEACAM7, MYLK, CAV1, FGF20, PRPF4, LHX6, ZFP30, ATP5MJ, FGF1, RPS6KA5, SPAG1, SH2D3C, NDP, HERC3, TFCP2L1, ZNF516, KLK8, KLF3-AS1, CIAO3,
KLK7, ZNF117, CCNP, KANSL3, AKR1C3, CTNNBIP1, FBXW7, RYBP, HSPA8, CBFA2T2, PDIA2, KMT5B, CKMT2, CKS2, ZDHHC6, ANKRD34C, FBXL7, FMR1, AKAP13, GDPD3, MGMT, RBPJL, DHCR7, GOLIM4, SEC31B,
SDHAP1, ZNF710, KCNG1, TUSC3, HYAL4, VPS13A, KLHL1, SF3B4, FEZ2, MARK3, TBC1D12, CFI, ZNF217, POLR2J4, MBOAT2, ADAM15, NGFR, NANS, RAP1GAP2, SNX16, MFSD6, B3GAT1, RPP38, CD28, TAF4,
SGK2, TAOK1, CRYGC, ZNF408, MYO5C, ZNF771, RPS28, RCBTB1, PIK3R1, PARP6, CD320, DAPP1, SMIM14, C1orf116, PDP1, CEP57, ZNF79, CEND1, ZNF136, NPIPB3, MGAT5, CHRNB3, MMS19, DNAH2, SKI,
FBXW12, SNRK, KRTAP5-8, GABRP, SSTR4, FKBP15, NGDN, NOTCH2NLA, ZSCAN16, RAB27B, NKX2-5, TBC1D8, RBM4, LUC7L, BFAR, FRMD4B, ZNF721, PCDHGA10, LILRB2, BTBD18, ECPAS, ZNF248, LINC00588, DOT1L, HAPLN1,
SERHL2, ZNF133, ZNF701, LRRC8E, SCNM1, FOXP3, PKD2L1, GORASP2, KLHL29, EOLA2-DT, ZNF492, TWSG1, UGT2B15, PPFIA4, CDK20, TCIM, ATRX, MVB12B, TSPAN15, NUDT9, MTSS1, ZNF12, PAXBP1, SLC66A3, FLCN,
ANKZF1, DCAF4, CHD4, MT1HL1, SECISBP2L, MAML1, CHRNG, FAM110B, SEC61G, WDR19, ANXA3, RPS14P3, MT1X, KCNE2, CFTR, ABCA2, SEMA5A, C8orf44, HMBOX1, PCSK6

Gene list: BRD-A39521712
